Organism: Homo sapiens
Source: CM4AI KOLF21J CRISPRi Gene Perturbation Atlas, Harmonizome

Up-regulated genes (235):
NALF2, NOS1, CRH, PDCD1LG2, CCN3, P2RY6, OR2AJ1, F2RL2, LITAFD, POPDC2, SLC17A1, SLCO2B1, FAM90A11, GRAP2, FKBP1C, SLC6A18, CCDC196, IDI2, SLC32A1, DCST1, ROPN1L, BLNK, STARD6, PDE6C, AVP,
NLRP8, GRID2, CSTB, PCDHB9, CPA2, MUC6, SH2D4B, SCNN1D, UBE2QL1, SPAAR, TACC3, STMN1, FBXO40, SLC6A17, GK3, SIM1, ASIC4, TRPC7, SLC22A13, OTOP2, SPINT3, SLC39A2, NLRP7, SPDYE11, TREX2,
UPK3BL2, NPR3, TSGA10IP, PKP1, TCTN3, CEP295NL, TCF21, PDCD1, PRRX1, MS4A12, CX3CL1, CIMAP1C, VSX1, SH3TC2, FGF16, B3GALT4, OPN1LW, SPACA5, KMT5A, OR2A1, PRSS21, HTD2, TRAM1, HMX3, CHRNB2,
BTBD19, CYP3A4, GAD2, TMEM191B, ADAM18, FAM180B, GCKR, VCX, GP1BB, GOLGA7B, C1orf105, KLRF2, ATP2A1, CFAP141, MAGEA3, GPD1, NHLRC4, EPPIN, FRS2, SPRR2F, VCX3A, KRT78, FPR1, GADL1, GSDMB,
OR14A2, TAL2, UQCRB, VSX2, CHAD, LOXHD1, PADI1, RXFP3, MTX3, CLCA1, TMEM232, SSTR3, CFAP99, HK3, BCL2L10, SLC25A13, AADACL4, CDH19, LOC124904942, SACK1D, NHERF4, PENK, FAM221B, NR5A1, DNAJC9,
RAPSN, ANKRD34A, ARMH2, CTAGE4, TRPC5OS, APOL3, DES, C2CD4D, ZNF835, LILRB3, UBQLNL, MTNR1B, KCNV1, GDF9, H2AC19, CLDN19, RDH16, SFT2D2, GOLGA8N, SAMD11, TLCD1, PHOX2A, RPL34, OR1L8, CDC42EP4,
H4C15, LRG1, SLCO1B3, OLIG3, HSPD1, CBLN3, CYSLTR1, PRAP1, VIT, ZNF217, OLFM4, SPHK1, SPEGNB, PRAM1, PLIN1, SRGN, GOLGA8K, ATP10B, NR2F2, DERPC, LEP, TOR1AIP2, CEACAM16, MAG, COL6A5,
ATP2B3, LY6G6D, ELAVL4, MUCL3, PKD2L1, CFB, ISLR, DDC, SYNGR4, OR51I2, FOXA1, CPLX3, IL18R1, CLDN14, ROPN1, SLC35G5, RPS28, CRTAM, DRG1, TEX15, ZNF570, TMEM222, MARCHF2, GLI4, LGALS4,
OR1R1, SCML4, H3-5, TTC36, PHOSPHO1, POF1B, ALDH3A1, DGCR6, NFE2L2, FAM237B, GABRQ, TMIGD1, PAX5, UMOD, NMNAT2, GOLIM4, RGL4, TELO2, GAD1, ESX1, ETV7, RGS22, SOWAHB, MYH8, ISLR2,
PROC, LTF, PNMA6F, SGCA, CNKSR2, FAM90A26, BACC1, CPLX4, S100A1, GUCA1C

Silenced gene: HELZ2
